Gene set: Benztropine (mesylate)_A-427
Species: Homo sapiens
Database: Harmonizome dataset Tahoe Therapeutics Tahoe 100M Perturbation Atlas
Description: Benztropine (mesylate) perturbation in A-427 cell line (Tahoe Therapeutics)
Set type: drug perturbation
Association: gene-drug perturbation associations by differential expression of gene following drug perturbation
Measurement: gene expression by RNA-seq

Increased expression (100):
- SEMA3A (semaphorin 3A)
- CCN2 (cellular communication network factor 2)
- NLGN1 (neuroligin 1)
- AREG (amphiregulin)
- PDE4D (phosphodiesterase 4D)
- HLA-A (major histocompatibility complex, class I, A)
- DCBLD2 (discoidin, CUB and LCCL domain containing 2)
- MMP12 (matrix metallopeptidase 12)
- DPYD (dihydropyrimidine dehydrogenase)
- PDGFC (platelet derived growth factor C)
- ANKRD12 (ankyrin repeat domain 12)
- ERC1 (ELKS/RAB6-interacting/CAST family member 1)
- EEF2 (eukaryotic translation elongation factor 2)
- OLR1 (oxidized low density lipoprotein receptor 1)
- BCHE (butyrylcholinesterase)
- PABPC1 (poly(A) binding protein cytoplasmic 1)
- UAP1 (UDP-N-acetylglucosamine pyrophosphorylase 1)
- RPS12 (ribosomal protein S12)
- TPM3 (tropomyosin 3)
- MTAP (methylthioadenosine phosphorylase)
- RPS8 (ribosomal protein S8)
- DST (dystonin)
- SMURF2 (SMAD specific E3 ubiquitin protein ligase 2)
- NEBL (nebulette)
- MARCHF4 (membrane associated ring-CH-type finger 4)
- CELF2 (CUGBP Elav-like family member 2)
- SRRM2 (serine/arginine repetitive matrix 2)
- SEMA3C (semaphorin 3C)
- ERBB4 (erb-b2 receptor tyrosine kinase 4)
- ITGB1 (integrin subunit beta 1)
- SPATS2 (spermatogenesis associated serine rich 2)
- TENM3 (teneurin transmembrane protein 3)
- LPP (LIM domain containing preferred translocation partner in lipoma)
- EEF1A1 (eukaryotic translation elongation factor 1 alpha 1)
- ANXA1 (annexin A1)
- EIF4G2 (eukaryotic translation initiation factor 4 gamma 2)
- IMMP2L (inner mitochondrial membrane peptidase subunit 2)
- EHBP1 (EH domain binding protein 1)
- FAT1 (FAT atypical cadherin 1)
- TMEM41B (transmembrane protein 41B)
- FTH1 (ferritin heavy chain 1)
- CMIP (c-Maf inducing protein)
- CLDN1 (claudin 1)
- MED13L (mediator complex subunit 13L)
- LARP1 (La ribonucleoprotein 1, translational regulator)
- CCSER1 (coiled-coil serine rich protein 1)
- CRIM1 (cysteine rich transmembrane BMP regulator 1)
- NCEH1 (neutral cholesterol ester hydrolase 1)
- KPNA4 (karyopherin subunit alpha 4)
- LRRTM4 (leucine rich repeat transmembrane neuronal 4)
- BIRC3 (baculoviral IAP repeat containing 3)
- RPL37A (ribosomal protein L37a)
- SBF2 (SET binding factor 2)
- AHR (aryl hydrocarbon receptor)
- GABARAPL1 (GABA type A receptor associated protein like 1)
- HDGF (heparin binding growth factor)
- NRXN3 (neurexin 3)
- WDR43 (WD repeat domain 43)
- SMC4 (structural maintenance of chromosomes 4)
- RTN4 (reticulon 4)
- POLR2A (RNA polymerase II subunit A)
- YAP1 (Yes1 associated transcriptional regulator)
- RPS2 (ribosomal protein S2)
- AKT3 (AKT serine/threonine kinase 3)
- SERBP1 (SERPINE1 mRNA binding protein 1)
- EXOC6B (exocyst complex component 6B)
- RASAL2 (RAS protein activator like 2)
- ITGBL1 (integrin subunit beta like 1)
- PTPRZ1 (protein tyrosine phosphatase receptor type Z1)
- MYPN (myopalladin)
- NR5A2 (nuclear receptor subfamily 5 group A member 2)
- ANKUB1 (ankyrin repeat and ubiquitin domain containing 1)
- RNF13 (ring finger protein 13)
- MKI67 (marker of proliferation Ki-67)
- KCNQ5 (potassium voltage-gated channel subfamily Q member 5)
- EGLN1 (egl-9 family hypoxia inducible factor 1)
- TMCC1 (transmembrane and coiled-coil domain family 1)
- NDUFV2 (NADH:ubiquinone oxidoreductase core subunit V2)
- RPL17-C18orf32 (RPL17-C18orf32 readthrough)
- EIF4A2 (eukaryotic translation initiation factor 4A2)
- RPN1 (ribophorin I)
- GSE1 (Gse1 coiled-coil protein)
- CLDND1 (claudin domain containing 1)
- AHNAK (AHNAK nucleoprotein)
- RABGAP1L (RAB GTPase activating protein 1 like)
- PIK3CA (phosphatidylinositol-4,5-bisphosphate 3-kinase catalytic subunit alpha)
- BRD4 (bromodomain containing 4)
- IGF2BP2 (insulin like growth factor 2 mRNA binding protein 2)
- HIVEP2 (HIVEP zinc finger 2)
- ASCC3 (activating signal cointegrator 1 complex subunit 3)
- NPC1 (NPC intracellular cholesterol transporter 1)
- SPTBN1 (spectrin beta, non-erythrocytic 1)
- PHC3 (polyhomeotic homolog 3)
- RPL3 (ribosomal protein L3)
- VMP1 (vacuole membrane protein 1)
- ADAR (adenosine deaminase RNA specific)
- TRIO (trio Rho guanine nucleotide exchange factor)
- CMSS1 (cms1 ribosomal small subunit homolog)
- ANKRD36 (ankyrin repeat domain 36)
- UBE2E1 (ubiquitin conjugating enzyme E2 E1)

Decreased expression (100):
- VIM (vimentin)
- TMSB10 (thymosin beta 10)
- SCD (stearoyl-CoA desaturase)
- GAPDH (glyceraldehyde-3-phosphate dehydrogenase)
- FTL (ferritin light chain)
- PTMA (prothymosin alpha)
- HSPA5 (heat shock protein family A (Hsp70) member 5)
- CALM2 (calmodulin 2)
- RPLP1 (ribosomal protein lateral stalk subunit P1)
- CCT4 (chaperonin containing TCP1 subunit 4)
- TPI1 (triosephosphate isomerase 1)
- CCND1 (cyclin D1)
- HSP90AA1 (heat shock protein 90 alpha family class A member 1)
- VDAC1 (voltage dependent anion channel 1)
- LDHA (lactate dehydrogenase A)
- ARL6IP1 (ARL6 interacting reticulophagy regulator 1)
- HNRNPU (heterogeneous nuclear ribonucleoprotein U)
- RPS24 (ribosomal protein S24)
- ALDH1A1 (aldehyde dehydrogenase 1 family member A1)
- EIF1 (eukaryotic translation initiation factor 1)
- TUBB (tubulin beta class I)
- TPT1 (tumor protein, translationally-controlled 1)
- HSPD1 (heat shock protein family D (Hsp60) member 1)
- HSP90B1 (heat shock protein 90 beta family member 1)
- CUBN (cubilin)
- FUS (FUS DNA/RNA binding protein)
- SF3B2 (splicing factor 3b subunit 2)
- HSPB1 (heat shock protein family B (small) member 1)
- YWHAZ (tyrosine 3-monooxygenase/tryptophan 5-monooxygenase activation protein zeta)
- PARK7 (Parkinsonism associated deglycase)
- ERO1A (endoplasmic reticulum oxidoreductase 1 alpha)
- MYL12B (myosin light chain 12B)
- PEG10 (paternally expressed 10)
- SLC38A1 (solute carrier family 38 member 1)
- IFIH1 (interferon induced with helicase C domain 1)
- MORF4L2 (mortality factor 4 like 2)
- CCT6A (chaperonin containing TCP1 subunit 6A)
- RBM39 (RNA binding motif protein 39)
- HDLBP (high density lipoprotein binding protein)
- HNRNPH1 (heterogeneous nuclear ribonucleoprotein H1)
- NOLC1 (nucleolar and coiled-body phosphoprotein 1)
- PGK1 (phosphoglycerate kinase 1)
- CALM1 (calmodulin 1)
- LOC102724023 (glutamine amidotransferase class 1 domain containing 3B)
- S100A10 (S100 calcium binding protein A10)
- NPR2 (natriuretic peptide receptor 2)
- STARD4 (StAR related lipid transfer domain containing 4)
- CCDC47 (coiled-coil domain containing 47)
- EIF4A1 (eukaryotic translation initiation factor 4A1)
- SLC7A11 (solute carrier family 7 member 11)
- YWHAB (tyrosine 3-monooxygenase/tryptophan 5-monooxygenase activation protein beta)
- PTGES3 (prostaglandin E synthase 3)
- RPL31 (ribosomal protein L31)
- LOC112694756 (uncharaterized LOC112694756)
- HNRNPAB (heterogeneous nuclear ribonucleoprotein A/B)
- TUBA1B (tubulin alpha 1b)
- CANX (calnexin)
- HNRNPD (heterogeneous nuclear ribonucleoprotein D)
- DNAJA1 (DnaJ heat shock protein family (Hsp40) member A1)
- CCT8 (chaperonin containing TCP1 subunit 8)
- COPB2 (coat protein complex I subunit beta 2)
- MATR3 (matrin 3)
- BCL6 (BCL6 transcription repressor)
- EGR1 (early growth response 1)
- RLF (RLF zinc finger)
- PITPNC1 (phosphatidylinositol transfer protein cytoplasmic 1)
- RAD21 (RAD21 cohesin complex component)
- HSP90AB1 (heat shock protein 90 alpha family class B member 1)
- TAOK1 (TAO kinase 1)
- SLC25A36 (solute carrier family 25 member 36)
- HMGA1 (high mobility group AT-hook 1)
- RPS5 (ribosomal protein S5)
- TAF1D (TATA-box binding protein associated factor, RNA polymerase I subunit D)
- GNL3 (G protein nucleolar 3)
- GCG (glucagon)
- DDX17 (DEAD-box helicase 17)
- BLTP2 (bridge-like lipid transfer protein family member 2)
- TPM4 (tropomyosin 4)
- DKK1 (dickkopf Wnt signaling pathway inhibitor 1)
- IGF2BP3 (insulin like growth factor 2 mRNA binding protein 3)
- GLG1 (golgi glycoprotein 1)
- SERINC3 (serine incorporator 3)
- RAB2A (RAB2A, member RAS oncogene family)
- WSB1 (WD repeat and SOCS box containing 1)
- PCYOX1 (prenylcysteine oxidase 1)
- CNOT2 (CCR4-NOT transcription complex subunit 2)
- ARF4 (ARF GTPase 4)
- ZSWIM6 (zinc finger SWIM-type containing 6)
- BTG3 (BTG anti-proliferation factor 3)
- RPL4 (ribosomal protein L4)
- ARPC5 (actin related protein 2/3 complex subunit 5)
- TRA2A (transformer 2 alpha homolog)
- TMEM131 (transmembrane protein 131)
- ARF1 (ARF GTPase 1)
- DHX36 (DEAH-box helicase 36)
- TRPM7 (transient receptor potential cation channel subfamily M member 7)
- LMO7 (LIM domain 7)
- DDX3X (DEAD-box helicase 3 X-linked)
- SOD1 (superoxide dismutase 1)
- RSL24D1 (ribosomal L24 domain containing 1)
